CPC004 HCC515 6H-emetine-10.0
Homo sapiens, Enrichr library LINCS L1000 Chem Pert

Set type: genes differentially expressed after treatment with a drug or compound
Resource: https://clue.io/

Up-regulated or higher (183):
AASS ABCC6 ABCD3 ACKR4 ADAMTS7 ADRA2A AK2 AKR1A1 ALDH4A1 ALDH7A1 AMDHD2 ANGPTL2 ANKRD10 ANKRD17 ANXA4 APOE APOL2 ARHGAP28 ARHGAP33 ARHGAP35 ARID5B ART1 ASGR2 ATAD3A ATG9A
ATP11A ATP2B3 ATP6V1C1 ATPAF2 ATXN10 AURKA BAP1 BCL2 BCLAF1 BTN2A1 C11orf71 C1orf116 C1orf54 CA14 CACNG4 CACNG5 CALU CAPN10 CASP10 CBX3 CCDC59 CCHCR1 CCL25 CCND2 CCR9
CD44 CDC20 CDC40 CDH15 CENPF CEP104 CERS4 CHD8 CHST2 CLDN7 CLN8 CNTNAP2 COPZ2 CRABP1 CREB1 CREB3L1 CTNS CYP3A7 CYP4A11 CYTH1 DCTD DDX17 DGCR11 DHRS7 DNAAF2
DSN1 DYSF EAPP ECH1 EDA EHD2 EI24 EIF1AX ELF5 EN1 EPB41L2 EXOSC7 FAIM FAM149B1 FAM174C FBXL12 FDFT1 FGF13 FGF5 FGF6 FGFBP1 FLAD1 FOXF1 FRY FTSJ1
FUT6 FZD3 FZD8 G3BP1 GABRB3 GALNS GARRE1 GART GCAT GGA2 GIN1 GINS2 GNAT1 GOLGA2 GPC1 GPR107 GTF2E2 GUCA1B GUF1 GZMA H2BC4 HCFC2 HEMK1 HFE HIGD1B
HLA-C HNF4G HOMER2 HOPX IPO4 JPT2 KIF20A LAMA2 LAMB4 LAP3 LMCD1 MAMLD1 MPC2 MYOZ2 NABP1 NPM1 NR1H2 ODAD2 OPCML PHKB PKP3 PNP POLR1C PPP2R5B PPP2R5C
PRCP PRR7 PTMA PTPRF PWP1 RAB3GAP2 RAC2 RAD50 RAD9A RAP1GAP REG1CP RNF167 SFI1 SFN SH3BP5 SLC26A1 SLC30A3 SLC35A1 SMYD3 SORBS3 SYK SZRD1 TACR1 TAF1A THY1
TLCD3A TMT1A UGCG UGGT1 UTP14A XPNPEP1 ZNF318 ZNF821

Down-regulated or lower (140):
- ABHD6 (abhydrolase domain containing 6, acylglycerol lipase)
- ACAA1 (acetyl-CoA acyltransferase 1)
- ACTL7A (actin like 7A)
- ADAM23 (ADAM metallopeptidase domain 23)
- ADAR (adenosine deaminase RNA specific)
- ADCY1 (adenylate cyclase 1)
- ADD3 (adducin 3)
- AFF1 (ALF transcription elongation factor 1)
- AGPAT2 (1-acylglycerol-3-phosphate O-acyltransferase 2)
- AJAP1 (adherens junctions associated protein 1)
- AK2 (adenylate kinase 2)
- ALDH9A1 (aldehyde dehydrogenase 9 family member A1)
- ALDOA (aldolase, fructose-bisphosphate A)
- ALDOB (aldolase, fructose-bisphosphate B)
- ALG12 (ALG12 alpha-1,6-mannosyltransferase)
- AMZ2 (archaelysin family metallopeptidase 2)
- ANKRD12 (ankyrin repeat domain 12)
- AOAH (acyloxyacyl hydrolase)
- APEH (acylaminoacyl-peptide hydrolase)
- APOA1 (apolipoprotein A1)
- ARHGAP25 (Rho GTPase activating protein 25)
- ARHGEF6 (Rac/Cdc42 guanine nucleotide exchange factor 6)
- ARPC2 (actin related protein 2/3 complex subunit 2)
- ASB8 (ankyrin repeat and SOCS box containing 8)
- ATF7IP (activating transcription factor 7 interacting protein)
- ATP5MG (ATP synthase membrane subunit g)
- AURKA (aurora kinase A)
- B3GALT1 (beta-1,3-galactosyltransferase 1)
- BAX (BCL2 associated X, apoptosis regulator)
- BIRC2 (baculoviral IAP repeat containing 2)
- BNC2 (basonuclin zinc finger protein 2)
- BZW1 (basic leucine zipper and W2 domains 1)
- CACFD1 (calcium channel flower domain containing 1)
- CALCRL (calcitonin receptor like receptor)
- CASK (calcium/calmodulin dependent serine protein kinase)
- CASKIN2 (CASK interacting protein 2)
- CCL18 (C-C motif chemokine ligand 18)
- CCN1 (cellular communication network factor 1)
- CD81 (CD81 molecule)
- CD86 (CD86 molecule)
- CD8A (CD8 subunit alpha)
- CDC14A (cell division cycle 14A)
- CDH3 (cadherin 3)
- CEACAM5 (CEA cell adhesion molecule 5)
- CENPC (centromere protein C)
- CHD3 (chromodomain helicase DNA binding protein 3)
- CIAPIN1 (cytokine induced apoptosis inhibitor 1)
- CLEC1B (C-type lectin domain family 1 member B)
- CLEC2B (C-type lectin domain family 2 member B)
- CLN3 (CLN3 lysosomal/endosomal transmembrane protein, battenin)
- CLN5 (CLN5 lysosomal BMP synthase)
- CLTA (clathrin light chain A)
- CLUL1 (clusterin like 1)
- CMTM6 (CKLF like MARVEL transmembrane domain containing 6)
- CNPPD1 (cyclin Pas1/PHO80 domain containing 1)
- COPB2 (coat protein complex I subunit beta 2)
- CPA4 (carboxypeptidase A4)
- CR2 (complement C3d receptor 2)
- CROCC (ciliary rootlet coiled-coil, rootletin)
- CRY2 (cryptochrome circadian regulator 2)
- CSF1 (colony stimulating factor 1)
- CTNNA1 (catenin alpha 1)
- CTSD (cathepsin D)
- CYP11A1 (cytochrome P450 family 11 subfamily A member 1)
- DCTN5 (dynactin subunit 5)
- DNAH3 (dynein axonemal heavy chain 3)
- DNAJC6 (DnaJ heat shock protein family (Hsp40) member C6)
- DNPH1 (2'-deoxynucleoside 5'-phosphate N-hydrolase 1)
- DOCK6 (dedicator of cytokinesis 6)
- DSP (desmoplakin)
- DYNC2LI1 (dynein cytoplasmic 2 light intermediate chain 1)
- ELAVL4 (ELAV like RNA binding protein 4)
- ELK4 (ETS transcription factor ELK4)
- ELP5 (elongator acetyltransferase complex subunit 5)
- EML3 (EMAP like 3)
- EP300 (EP300 lysine acetyltransferase)
- EPS8 (EGFR pathway substrate 8, signaling adaptor)
- EPS8L2 (EPS8 signaling adaptor L2)
- FAM135A (family with sequence similarity 135 member A)
- FAM174B (family with sequence similarity 174 member B)
- FAM182B (family with sequence similarity 182 member B)
- FARSA (phenylalanyl-tRNA synthetase subunit alpha)
- FHL1 (four and a half LIM domains 1)
- FLAD1 (flavin adenine dinucleotide synthetase 1)
- FZD9 (frizzled class receptor 9)
- G3BP2 (G3BP stress granule assembly factor 2)
- GABRR2 (gamma-aminobutyric acid type A receptor subunit rho2)
- GFPT1 (glutamine--fructose-6-phosphate transaminase 1)
- GOSR1 (golgi SNAP receptor complex member 1)
- GPR18 (G protein-coupled receptor 18)
- GRID2 (glutamate ionotropic receptor delta type subunit 2)
- GRM1 (glutamate metabotropic receptor 1)
- GTF2I (general transcription factor IIi)
- GTF3A (general transcription factor IIIA)
- H2BC8 (H2B clustered histone 8)
- HAUS7 (HAUS augmin like complex subunit 7)
- HDLBP (high density lipoprotein binding protein)
- HEPH (hephaestin)
- HFE (homeostatic iron regulator)
- HMGN5 (high mobility group nucleosome binding domain 5)
- HOXD10 (homeobox D10)
- HSD17B12 (hydroxysteroid 17-beta dehydrogenase 12)
- HSPH1 (heat shock protein family H (Hsp110) member 1)
- IDUA (alpha-L-iduronidase)
- IFFO1 (intermediate filament family orphan 1)
- IGFBP1 (insulin like growth factor binding protein 1)
- INF2 (inverted formin 2)
- ING1 (inhibitor of growth family member 1)
- KDR (kinase insert domain receptor)
- KPLCE (KPRP N-terminal and LCE C-terminal like protein)
- LINC00652 (long independently transcribed non-coding RNA 652)
- LINC01565 (long independently transcribed non-coding RNA 1565)
- MELK (maternal embryonic leucine zipper kinase)
- NALF2 (NALCN channel auxiliary factor 2)
- NPLOC4 (NPL4 homolog, ubiquitin recognition factor)
- NR0B1 (nuclear receptor subfamily 0 group B member 1)
- NR0B2 (nuclear receptor subfamily 0 group B member 2)
- OR10J1 (olfactory receptor family 10 subfamily J member 1)
- PAPPA2 (pappalysin 2)
- PKLR (pyruvate kinase L/R)
- PLPP1 (phospholipid phosphatase 1)
- PRKCH (protein kinase C eta)
- PSMD4 (proteasome 26S subunit ubiquitin receptor, non-ATPase 4)
- PTPRC (protein tyrosine phosphatase receptor type C)
- PYY (peptide YY)
- RETREG2 (reticulophagy regulator family member 2)
- RFX5 (regulatory factor X5)
- RPL18 (ribosomal protein L18)
- RUVBL1 (RuvB like AAA ATPase 1)
- SATB1 (SATB homeobox 1)
- SIKE1 (suppressor of IKBKE 1)
- SINHCAF (SIN3-HDAC complex associated factor)
- SPINK2 (serine peptidase inhibitor Kazal type 2)
- TALDO1 (transaldolase 1)
- TIMCC (TIM double twin CX3C motif chaperone)
- TIMM22 (translocase of inner mitochondrial membrane 22)
- VCAN (versican)
- WASHC3 (WASH complex subunit 3)
- XK (X-linked Kx blood group antigen, Kell and VPS13A binding protein)
- ZNF274 (zinc finger protein 274)
